Organism: Homo sapiens
Source: Enrichr library LINCS L1000 CRISPR KO Consensus Sigs
Set type: genes differentially expressed after knockdown, knockout, mutation or overexpression of the named gene
Resource: https://maayanlab.cloud/sigcom-lincs/#/Download

Up-regulated or higher (246):
ABAT, ABHD4, ABHD6, ACAA1, ACKR3, ACSL1, ACTB, ADAM9, ADM, AFP, AGT, AHSG, AKR1B1, AKR1C1, AKR1C2, ALB, ALCAM, ANXA1, APOB, APOBEC3B, APOC2, APOH, AQP3, ARHGEF40, ARL6IP5,
ASAP2, ASPH, ATP6V0E2, BAG3, BTK, C1QA, C1QB, C1S, C3, CADM1, CASP2, CAV1, CAV2, CCL19, CCL20, CCN1, CCN2, CCNB2, CCP110, CD34, CD55, CD83, CD93, CDKN1A, CEMIP2,
CFH, CHAC1, CHMP5, CLU, CNOT4, COG7, CRYBG1, CSF2, CSRP2, CX3CR1, CXCL1, CXCL13, CXCL2, CXCL8, CXCL9, CXCR4, DBI, DHRS2, DKK1, DLC1, DLD, DLK1, DNAJB2, DUSP3, ECM1,
EFNA1, EIF2S3, EIF5A, EMP1, EPHA2, ERP44, ETV1, EVI2A, EXT1, F3, FEZ2, FGF9, FGFR4, FNDC3B, FST, FZD10, FZD2, FZD6, G0S2, GAD1, GINS4, GLIPR1, GLUD1, GNAS, GNG11,
GPC3, GPRC5A, GPX3, GRIA2, GRK5, HACD2, HACD3, HBEGF, HHEX, HMGA2, HMGCS2, HMOX1, HSD17B2, HSPB8, ICAM1, IGF2BP3, IKBKE, IKZF1, IL18, IL1A, IL1B, IL2RG, IL6, INHBB, ISG20,
ITGB1BP1, ITGB4, JUP, KCNK3, KRT15, KRT17, KRT18, KRT23, KRT5, KRT6A, KRT7, KRT8, KYNU, LAMC2, LCP1, LOXL2, LPIN1, LRP4, LRRN3, LSM5, MAGEA3, MAGEA6, MBOAT2, MCFD2, MET,
MICB, MLLT11, MMP11, MT1E, MT1F, MT1G, MT1H, MT1HL1, MT1X, MT2A, MXRA7, MYOF, NAT1, NDFIP1, NDUFB3, NGRN, NRCAM, NT5E, NUPR1, ODC1, PEG3, PHLDA1, PLAUR, PLCB1, PLVAP,
PODXL, PPP1R3C, PRKCH, PSMA7, PTGER4, PTX3, RAB29, RAC2, RAD51C, REEP5, RGCC, RGS16, RHOB, RHOBTB3, RND3, ROBO1, ROCK2, RPS27L, RTN1, RYBP, S100A11, SCPEP1, SDC1, SELE, SERPINA1,
SERPINA3, SERPINA6, SERPINB2, SERPIND1, SERPINE1, SFN, SH3YL1, SIK1, SLC31A2, SLC39A14, SNAP25, SP140L, SPIB, SPOCK1, SPRR2B, SPRR3, SSR3, STC1, SULT1C2, TBC1D9, TCIM, TF, TFPI, TGFA, TGFBI,
TGM2, TM4SF1, TMBIM1, TMED3, TMEM100, TNFAIP3, TNFRSF10B, TNFRSF12A, TNFSF10, TNIP1, TNNC1, TOB1, TRIM16, TUBA4A, TUBB6, TWF1, TXNDC9, VEGFA, VEGFC, VWF, ZNF185

Down-regulated or lower (247):
ZNF423, GTF2H4, COLEC12, DNMT3B, SDS, CADPS2, CELF2, PRKCB, TWIST1, PGLS, ZFP36L1, FUT8, MPO, CDH11, WDTC1, HACD1, MYLK, PLA2G12A, RARRES1, ABCC5, MEIS2, TRAPPC6A, EIF4G1, ITGB3, CPA3,
LEFTY1, EIF3K, PLN, PYGL, CBS, UGCG, S100A8, HBD, NLGN4X, CHL1, STK10, UGT2B17, AEBP1, QPCT, STON1, HEY2, MAF, PTPRZ1, CLCA1, L1TD1, CTSK, NDP, PDZK1IP1, GINS1, ABCA8,
NUCKS1, MATN2, C5AR1, ADO, LTBP1, GSPT2, GAB2, GAP43, CHI3L1, COL1A2, MUC2, NADK, SOX12, REC8, AUTS2, HADH, TRAF5, ARMCX2, FGR, CEACAM8, EIF4E, PJA2, SELENOP, RSF1, ANKRD6,
MCOLN1, CCDC6, GRB14, EIF3M, UBR5, CYP1B1, GTF2IRD1, COX6B1, TBCB, HNRNPAB, RAB40B, CLNS1A, TYMS, TBXAS1, ZNF117, CYP4F3, DHRS3, CAMP, IFITM1, CRISP3, FKBP10, CPT1A, ISYNA1, HOXB2, NSG1,
SNCA, HMGB3, FADS2, TBC1D8B, NTS, GMPR, LTA4H, NPTX2, PEX6, ADA, BPI, POU2AF1, DDIT4, GUCY1B1, POMZP3, ZBTB18, MCM4, CXADR, HSPA2, SLC3A1, TIAM1, LAPTM4B, RHOBTB1, RNASE1, KLK7,
ACSM3, ME3, DBF4, TLN1, BTBD2, TSPYL5, RBM47, PRKAR2B, BNC2, PKD2, CYP39A1, WT1, PCCA, TUBB2B, CD81, BEX1, SFRP4, SDHAF3, SLC39A8, ENDOD1, PLIN2, ID4, CDKN2C, ASPN, IMPA2,
PLBD1, ARG1, SPP1, TUBA1A, DEGS1, OGN, RAB38, TLR4, TESMIN, RPL36AL, SLC5A1, PPFIBP1, FAXDC2, CARMIL1, GAS1, IVNS1ABP, FLOT1, CYCS, COMP, LDOC1, PON3, GRAMD4, IL7, AMMECR1, LCK,
SORL1, CLDN3, STAT3, TRMT5, NRIP1, PBX1, NVL, DPYSL3, TBC1D4, MLF1, MMP9, GAL, HMG20B, NXF3, FAR2, TMEM147, CYBRD1, ACP5, NAP1L3, PTGIS, CNIH3, NUSAP1, PGGHG, POLR2I, NAA15,
CCNB1IP1, FCN1, EDNRB, EMP3, PAK1, LEF1, PRUNE2, SPON1, RAD51AP1, OLFM4, RNH1, TCEA2, NR3C1, PCNA, ITGA4, ITGAE, PNPLA6, GPNMB, GASK1B, PDGFD, ZNF302, TSKU, IPO5, MYLIP, SI,
B4GALT5, DEFA4, THBS2, JCHAIN, STK26, CD44, DTL, AMDHD2, AQP9, MCUB, DCLK1, MFAP3L, ACP6, SCNN1A, CAPNS1, GPC4, CELSR1, APOD, CSNK2B, CDKN1B, HMGN4, SERINC5

Set: TSAI VEGFA 2
